Erdafitinib _Panc 03.27
Homo sapiens, Harmonizome dataset Tahoe Therapeutics Tahoe 100M Perturbation Atlas

Erdafitinib perturbation in Panc 03.27 cell line (Tahoe Therapeutics)

Set type: drug perturbation
Association: gene-drug perturbation associations by differential expression of gene following drug perturbation
Measurement: gene expression by RNA-seq

Increased expression (100):
- HSP90AB1 (heat shock protein 90 alpha family class B member 1)
- LAMB3 (laminin subunit beta 3)
- HSP90AA1 (heat shock protein 90 alpha family class A member 1)
- RPL23 (ribosomal protein L23)
- TPT1 (tumor protein, translationally-controlled 1)
- RPS8 (ribosomal protein S8)
- RPL35A (ribosomal protein L35a)
- RPS12 (ribosomal protein S12)
- RPL37A (ribosomal protein L37a)
- RPS3 (ribosomal protein S3)
- ACTG1 (actin gamma 1)
- LDHA (lactate dehydrogenase A)
- LMO7 (LIM domain 7)
- RPLP1 (ribosomal protein lateral stalk subunit P1)
- RACK1 (receptor for activated C kinase 1)
- EIF1 (eukaryotic translation initiation factor 1)
- INTS6 (integrator complex subunit 6)
- ZSWIM6 (zinc finger SWIM-type containing 6)
- RPS27A (ribosomal protein S27a)
- RPL12 (ribosomal protein L12)
- RPL31 (ribosomal protein L31)
- RPS19 (ribosomal protein S19)
- MYO5B (myosin VB)
- SMAD3 (SMAD family member 3)
- LAMC2 (laminin subunit gamma 2)
- KRT18 (keratin 18)
- RPS17 (ribosomal protein S17)
- SVIL (supervillin)
- EEF2 (eukaryotic translation elongation factor 2)
- B2M (beta-2-microglobulin)
- RPL37 (ribosomal protein L37)
- HNRNPA1 (heterogeneous nuclear ribonucleoprotein A1)
- SQSTM1 (sequestosome 1)
- RPS13 (ribosomal protein S13)
- MACF1 (microtubule actin crosslinking factor 1)
- RPL30 (ribosomal protein L30)
- IFI27 (interferon alpha inducible protein 27)
- DSPP (dentin sialophosphoprotein)
- KRT19 (keratin 19)
- ENO1 (enolase 1)
- RPS6 (ribosomal protein S6)
- ITGA2 (integrin subunit alpha 2)
- RPS27 (ribosomal protein S27)
- DCBLD2 (discoidin, CUB and LCCL domain containing 2)
- ABTB2 (ankyrin repeat and BTB domain containing 2)
- IGF2BP2 (insulin like growth factor 2 mRNA binding protein 2)
- SH3KBP1 (SH3 domain containing kinase binding protein 1)
- RPL19 (ribosomal protein L19)
- ZBTB20 (zinc finger and BTB domain containing 20)
- RPL26 (ribosomal protein L26)
- LPP (LIM domain containing preferred translocation partner in lipoma)
- HIVEP2 (HIVEP zinc finger 2)
- NPM1 (nucleophosmin 1)
- RPL11 (ribosomal protein L11)
- PARP14 (poly(ADP-ribose) polymerase family member 14)
- AGAP1 (ArfGAP with GTPase domain, ankyrin repeat and PH domain 1)
- TMSB4X (thymosin beta 4 X-linked)
- DDX5 (DEAD-box helicase 5)
- HLA-B (major histocompatibility complex, class I, B)
- ETV6 (ETS variant transcription factor 6)
- CD44 (CD44 molecule (IN blood group))
- RPS29 (ribosomal protein S29)
- INPP4B (inositol polyphosphate-4-phosphatase type II B)
- RPL34 (ribosomal protein L34)
- LOC102724023 (glutamine amidotransferase class 1 domain containing 3B)
- HDAC9 (histone deacetylase 9)
- BRD2 (bromodomain containing 2)
- GOLGB1 (golgin B1)
- SP100 (SP100 nuclear body protein)
- RPL17-C18orf32 (RPL17-C18orf32 readthrough)
- SET (SET nuclear proto-oncogene)
- STAT1 (signal transducer and activator of transcription 1)
- GULP1 (GULP PTB domain containing engulfment adaptor 1)
- EGFR (epidermal growth factor receptor)
- MYH9 (myosin heavy chain 9)
- MYO1E (myosin IE)
- IFIT3 (interferon induced protein with tetratricopeptide repeats 3)
- RPL7 (ribosomal protein L7)
- RPL9 (ribosomal protein L9)
- CSNK1A1 (casein kinase 1 alpha 1)
- HNRNPA2B1 (heterogeneous nuclear ribonucleoprotein A2/B1)
- PLSCR1 (phospholipid scramblase 1)
- RPL10A (ribosomal protein L10a)
- RPL36 (ribosomal protein L36)
- EXT1 (exostosin glycosyltransferase 1)
- RPS14 (ribosomal protein S14)
- RPL7A (ribosomal protein L7a)
- RPL27 (ribosomal protein L27)
- ARHGAP5 (Rho GTPase activating protein 5)
- EEF1A1 (eukaryotic translation elongation factor 1 alpha 1)
- HSPA8 (heat shock protein family A (Hsp70) member 8)
- TJP1 (tight junction protein 1)
- SPTAN1 (spectrin alpha, non-erythrocytic 1)
- EIF2AK2 (eukaryotic translation initiation factor 2 alpha kinase 2)
- RPS4X (ribosomal protein S4 X-linked)
- HNRNPH1 (heterogeneous nuclear ribonucleoprotein H1)
- DNAJC5 (DnaJ heat shock protein family (Hsp40) member C5)
- RNF213 (ring finger protein 213)
- HNRNPU (heterogeneous nuclear ribonucleoprotein U)
- EEF1D (eukaryotic translation elongation factor 1 delta)

Decreased expression (100):
GAPDH, GPRC5A, DLG1, TSC22D2, FAM3C, TOP2A, FOSL1, FUT8, ANLN, EPS8, TMEM123, LY6E, NPEPPS, UBA6, ECT2, PTBP3, CCNL1, WDR45B, TFG, SMC4, TM4SF1, NUCKS1, DIAPH3, ITCH, GOLGA4,
ARHGAP29, HIF1A, RBPJ, NT5C2, CD2AP, RLF, ERO1A, CD47, CDCP1, CENPF, PTPN14, RTN4, PICALM, NAMPT, ZDHHC20, CAPZA1, SETD5, PDE8A, USP3, CCNY, OSBPL3, ESRP1, MINDY2, ATP11B, EZR,
UGCG, WSB1, RBM39, GRID1, SREK1, STRN3, MIS18BP1, ARF4, RNF145, XPO1, SLMAP, P4HB, PIAS1, PTMA, MBOAT2, TGM2, SUCO, UBE2H, RYK, FGD4, FOXJ3, ACBD3, ADAM9, ITGB4, PLAT,
PRR11, COPB1, POLR2A, OGA, TENT2, TAPBP, TNFRSF10D, DHX15, C6orf132, TRA2A, ATP13A3, ADGRG6, ITGB1, G2E3, BRWD1, KDM6A, MTF2, RBM25, ECD, PPP3R1, TPX2, ACSL3, ATN1, PDCD10, PAN3
